Set: Analyses Cochleae Model Dfnb39 GSE137721 1
Species: Mus musculus
Database: Enrichr library RNAseq Automatic GEO Signatures Mouse
Study: GSE137721
Set type: genes differentially expressed between conditions of a GEO RNA-seq study

Up-regulated or higher (250):
1700128F08Rik, 2310057J18Rik, 5730507C01Rik, 9930111J21Rik1, AC139131.1, AC182748.3, Acaa2, Acacb, Acan, Acsm3, Acvr1c, Adamts19, Adra2a, Adrb1, Adtrp, Agpat2, Amy1, Ankrd12, Apba3, Arhgap8, Armc5, B3gnt4, BB114814, Bmp8a, Bpifa2,
Bptf, Btc, C1qtnf3, Ca6, Ccdc88a, Ccnl2, Cdcp3, Cdh3, Cdk5rap1, Ceacam2, Cebpa, Celsr2, Cfd, Cfhr2, CH25-588N10.2, Chadl, Chia1, Chkb, Cidea, Cidec, Cldn8, Cngb1, Col10a1, Col2a1, Col9a3,
Crls1, Csnk2a1-ps3, Ctdsp2-ps, Cth, Cts8, Cyp2b10, Cyp2e1, Cyp2j13, Dgat2, Dlx6, Dnajc15, Dnmt3l-ps1, Ech1, Echs1, Etfbkmt, Fam13a, Fam209, Farp2, Fkbp5, Fundc2b, Gbx1, Gdf5, Gdf6, Gm10392, Gm10705,
GM10717, GM10718, GM10719, GM10722, GM10800, GM10801, GM11168, Gm11346, Gm11460, Gm11960, Gm12795, Gm12895, Gm12896, Gm13394, Gm13597, Gm13622, Gm13722, Gm13786, Gm14295, Gm14326, Gm14388, Gm14399, Gm14403, Gm14410, Gm14418,
Gm15039, Gm15042, Gm15172, Gm15807, Gm15821, Gm17084, Gm17131, Gm1972, GM20503, Gm20939, Gm28635, Gm37515, Gm37601, Gm37988, Gm38356, Gm42857, Gm43540, Gm45105, Gm4631, Gm6480, Gm6855, Gm7331, Gm7336, Gm7347, Gm9845,
Gpd1, Grip2, Grm6, Gvin1, Gvin2, H2ac21, Hapln1, Heatr9, Hhla1, Hsd3b2, Hspb9, Hspe1-ps5, Ildr1, Inca1, Insyn2a, Kmt2d, Lama1, Letmd1, Lgals12, Lgr6, Lrtm3, Matcap2, Matn3, Mgat4b, Mid1,
Mmd, Mndal, Mrap, Mrps6, Pip, Myh3, Myo5c, Naip1, Nhsl3, Nlgn1, Notch4, Nox3, Nr1d1, Nrg4, Nrtn, Or51ab3, Oxld1, Pank1, Pcdhgb8, Pde3b, Pex13, Pkp1, Plekhs1, Plin1, Pmpcb,
Pon1, Pon3, Ppara, Pparg, Prl8a1, Prr12, Psg19, Pwwp3b, Tns1, Qtrt1, Rab11b-ps2, Rab4a, Rassf6, Rbm4b, Rbpj-ps3, Rdh1, Resf1, Rhbdl1, Ripor3, RP23-402O17.1, Rpl21-ps8, Rps18-ps6, Rps2-ps10, Rps3a2, Rps3a3,
Rsad1, Saxo6, Scand1, Sctr, Serpina3c, Setd1b, Sh2b2, Sh3rf3, Sidt1, Siglech, Slc1a5, Slc22a13b, Slc25a42, Slc25a47, Slc27a2, Slc36a2, Slc5a1, Slco1a6, Smr3a, Snorc, Speer4b, Sptlc3, Sytl5, Tcstv6a, Tead4,
Tmtc4, Tnfrsf25, Tysnd1, Ucp1, Umodl1, Vcan, Wfdc12, Wnk4, Wnt2b, Xkrx, Xlr3b, Zbtb16, Zfa-ps, Zfp1009, Zfp184, Zfp488, Zfp661, Zfp960, Zfp966, Zfp970, Zfp971, Zfp976, Zic3, Zkscan3, Zyg11a

Down-regulated or lower (250):
Ackr1, Dcdc2a, Glrx5, Gapdh, Rrp1, Gpnmb, Kcnj2, Gm45140, Gatm, Rtl6, Sae1, Ugt1a5, Tomm6, Gh, Hgf, Met, Zmat2, Tcam1, Reep6, Syt4, Ighv1-15, Slx9, Mapk3, Prmt8, Anp32a, Scrn3,
Gm7334, Spry4, Lhfpl2, Lyar, Tmem54, Ywhae, Fkbp2, Pin4, Dhh, Adcyap1, Igkv4-53, Hcls1, Rnd2, Gm20431, Lrrfip1, Surf6, Ear6, Ighv1-26, Bex3, Krt83, Smc1a, Akap12, Sh3rf2, Tspan10, Tyr,
Slc45a2, Igkv12-89, Vkorc1, Ubxn1, Tmed10, Apol11b, Aqp3, Atp6v0c, Hnrnpd, Bcl2l2, Gm12161, Aarsd1, Fshb, Limch1, Tyrp1, Kcnj13, Aunip, Gm6754, H2-Q1, Cnp, Spata33, Nsrp1, Kcnb1, H3f3b, Gstp2,
C130074G19Rik, Dnajc8, Capn5, Apol11a, Rbm17, Llph-ps2, Pdap1, Ifit2, Hepacam2, Erh, Trpm1, Pitx2, Fbl, Gm15989, Dusp4, Ttll1, Ccdc124, Myh4, Hnrnpm, Uaca, Smco3, Igkv14-111, Cbx1, Mpst, Pagr1a,
Cdk2ap1rt, Zrsr2-ps1, Rars1, Lxn, Pdcl3, Chp2, Arl2bp, Gsta1, Tmem182, Cyp51, Abcf1, Pglyrp1, Mfap1b, Barx2, Clvs1, BC048679, Ddn, Ptn, Snrpf, Hhatl, Cd300ld5, Ear1, Pfdn6, Gfra3, Ddx19a,
Filip1, Chmp4b, Ctxnd1, Snrpd1, Gpr55, Ppp1r9b, Cep250, Pcp4l1, Prr13, Ighv1-22, Apobr, Ighv14-4, Lgals9, Lrrc30, S100a11, Cdkl1, Otos, Rab13, Hmgb1, Lpcat3, Limk1, Hspb3, Anxa11, Mlana, Leo1,
Gstm1, Scd2, Prg3, Nudc, Dnajc2, Ptges3-ps, Jph1, Rab17, Arl6ip4, Lgi4, Slc3a2, Dusp10, Adamts1, Ighv8-12, Ighv9-4, Serbp1, Egr2, Pnn, Cyp4f39, Dnase1, Nolc1, Rnasek, Tcap, Sbds, Coq7,
Tinagl1, Aip, Lhfpl1, Cdc37, Myo1e, Sfmbt2, Cd82, Gsta4, Slc38a1, Mybph, Mapk1ip1l, Drc4, Prx, Eid2b, Snca, Ewsr1, Utp3, Hnrnph2, Psmd7, Hpse, Ighv9-3, Gsta5, Mmachc, Apol10b, Lamtor2,
Gsta2, Add2, Ndufa5, Ky, Gcc1, Nab2, Frmd4a, Bex4, Pmvk, Eif3h, Chgb, Sde2, Ik, Snrnp35, Htatsf1, Cd9, Sh3bgrl3, Spag7, Igkv4-50, Klf11, Tymp, Chrnd, Rhoc, Fam177a2, Hnrnpa1,
Slc48a1, Myh11, Hmgcs1, Ighv10-3, Hpca, Ly6e, Syt15, Col6a5, Hs3st1, Dct, Thrap3, Ctps1, Ankrd9, Tceal5, Lin28a, Metap2, 9030619P08Rik, Aldh3a1, Apol10a, Wbp2, Kcnj10, Idi1, Rbm8a, Prg2
